# CPC012 HCC515 6H-BRD-A27640568-10.0

Organism: Homo sapiens
Source: Enrichr library LINCS L1000 Chem Pert
Set type: genes differentially expressed after treatment with a drug or compound
Resource: https://clue.io/

Up-regulated or higher (118):
HNRNPA3, AP3D1, ANXA4, PAX4, TANK, FLNA, ASPH, IFT122, HOMER2, BIRC2, NPHP4, ZNHIT1, HTR5A, TLCD3A, ARHGAP35, GTF3C2, PHKA1, PPP1CA, PTN, ACO2, CETN1, COPZ2, BRAP, LIMS1, EPS8L2,
NKAPD1, ZZEF1, APC2, ZZZ3, GPATCH1, ADH5, EIF3M, ERAL1, REEP4, ZC3H7B, GNL2, PATZ1, CPD, ZNF839, CEP76, APC, RNASET2, MPC2, ZPBP, KIR2DS5, FLJ42627, COLGALT2, DCAF11, CILP, CHUK,
GATA2, DKFZP434A062, ZP2, ITGA4, RHOV, GADD45B, EXOSC9, EPM2A, OLFML2B, RPA1, POLR1HASP, GHR, CD300A, RFX5, NALF2, CYP4A11, C11orf71, NPEPL1, TRIM13, ADCY2, COL4A1, UGT8, SERPINB13, C19orf53, SOX11,
CAPRIN1, ACOX3, SEC63, AKT1, STIMATE, NQO2, DHRS7, BLZF1, ANAPC13, DBH, HLA-DRA, DBP, FBXL12, KATNA1, ICA1, RREB1, PDGFRA, SIRT3, STAMBP, CFAP68, GTF2H3, ABCA4, TCP11L1, GRN, ATXN10,
BTD, AASS, KLHL21, USP15, CCDC144A, ACVR1, PSMB8, FGFR3, PLCE1, DDX4, NOSIP, PLS1, NR4A3, FAIM, ABCC6, CDKN2D, DBI, CYLD

Down-regulated or lower (38):
BHLHE40 ATP9A ENOPH1 TAF6 BNC2 CAPRIN1 ARPC2 ATP6V0C CYSLTR2 DDX19A SULT1E1 ZXDC DRAP1 ZWILCH CASKIN2 ZSCAN5A TAOK2 LMX1B CAPNS1 ZNF862 HLA-DRA ZSWIM1 CLN3 CD81 CDC14B
GM2A COX7B CCDC33 CPNE6 ALDH3A1 NPAS2 COX7A2 AURKA ZWINT GRM8 ARHGEF17 AKR1C1 ACOX1
